Organism: Homo sapiens
Source: Harmonizome dataset LINCS L1000 CMAP Signatures of Differentially Expressed Genes for Small Molecules
Set type: small molecule perturbation
Association: gene-small molecule associations by differential expression of gene following small molecule perturbation
Measurement: gene expression by L1000 assay

Increased expression (32):
1060P11.3, ABHD4, ADAMTS1, AKR1C1, AKR1C2, BAG3, BRD2, CD163, CD55, CDKN1A, CHIC2, DNAJB9, FOXO4, FYN, GCLC, GLUL, HERPUD1, HMOX1, HOXC10, HSPA1A, HSPA6, MAFB, ME1, MMP1, MT1M,
NBPF10, SLC39A8, SLC7A11, TFPI, TXNRD1, UFM1, XBP1

Decreased expression (22):
AHNAK2, ALCAM, CCND1, CD8A, CDK4, COL1A2, COL3A1, CPE, EIF5A, ENOPH1, FRZB, LAMP5, LGALS1, LGALS3BP, PEG3, RAB2A, RGS5, ROBO1, RRS1, SOX9, TPD52, TSPAN8

Gene set: BRD-K45205755_-666_A375_6.0_h_10.0_um
